Trametinib (DMSO_SW1417
Homo sapiens, Harmonizome dataset Tahoe Therapeutics Tahoe 100M Perturbation Atlas

Trametinib (DMSO perturbation in SW1417 cell line (Tahoe Therapeutics)

Set type: drug perturbation
Association: gene-drug perturbation associations by differential expression of gene following drug perturbation
Measurement: gene expression by RNA-seq

Increased expression (100):
- PABPC1 (poly(A) binding protein cytoplasmic 1)
- PTMA (prothymosin alpha)
- HNRNPA2B1 (heterogeneous nuclear ribonucleoprotein A2/B1)
- DSPP (dentin sialophosphoprotein)
- HSP90AB1 (heat shock protein 90 alpha family class B member 1)
- B2M (beta-2-microglobulin)
- FTH1 (ferritin heavy chain 1)
- FNDC3B (fibronectin type III domain containing 3B)
- PGK1 (phosphoglycerate kinase 1)
- PPP1R15A (protein phosphatase 1 regulatory subunit 15A)
- PCBP2 (poly(rC) binding protein 2)
- RNF213 (ring finger protein 213)
- EEF1A1 (eukaryotic translation elongation factor 1 alpha 1)
- HSP90B1 (heat shock protein 90 beta family member 1)
- EPS8 (EGFR pathway substrate 8, signaling adaptor)
- KMT2E (lysine methyltransferase 2E (inactive))
- ADM (adrenomedullin)
- SUCO (SUN domain containing ossification factor)
- NDRG1 (N-myc downstream regulated 1)
- ELF3 (E74 like ETS transcription factor 3)
- EEF2 (eukaryotic translation elongation factor 2)
- UBR5 (ubiquitin protein ligase E3 component n-recognin 5)
- FXR1 (FMR1 autosomal homolog 1)
- HNRNPA1 (heterogeneous nuclear ribonucleoprotein A1)
- DST (dystonin)
- ESYT2 (extended synaptotagmin 2)
- CD47 (CD47 molecule)
- SPTBN1 (spectrin beta, non-erythrocytic 1)
- AHNAK (AHNAK nucleoprotein)
- KRT19 (keratin 19)
- SPATS2L (spermatogenesis associated serine rich 2 like)
- XPO1 (exportin 1)
- CANX (calnexin)
- NPM1 (nucleophosmin 1)
- NCKAP1 (NCK associated protein 1)
- OGA (O-GlcNAcase)
- EIF4G2 (eukaryotic translation initiation factor 4 gamma 2)
- DNAJC5 (DnaJ heat shock protein family (Hsp40) member C5)
- KRT18 (keratin 18)
- KMT2C (lysine methyltransferase 2C)
- USP3 (ubiquitin specific peptidase 3)
- HNRNPU (heterogeneous nuclear ribonucleoprotein U)
- KDM3A (lysine demethylase 3A)
- CALR (calreticulin)
- HNRNPA3 (heterogeneous nuclear ribonucleoprotein A3)
- NR1D2 (nuclear receptor subfamily 1 group D member 2)
- ANXA2 (annexin A2)
- BBX (BBX high mobility group box domain containing)
- ZNF292 (zinc finger protein 292)
- ZNF148 (zinc finger protein 148)
- CD9 (CD9 molecule)
- ATP9A (ATPase phospholipid transporting 9A)
- PDIA3 (protein disulfide isomerase family A member 3)
- RAB1A (RAB1A, member RAS oncogene family)
- GSTP1 (glutathione S-transferase pi 1)
- CTNND1 (catenin delta 1)
- EIF4A2 (eukaryotic translation initiation factor 4A2)
- P4HA1 (prolyl 4-hydroxylase subunit alpha 1)
- PRELID2 (PRELI domain containing 2)
- RPL12 (ribosomal protein L12)
- TMEM123 (transmembrane protein 123)
- MKRN1 (makorin ring finger protein 1)
- ADAR (adenosine deaminase RNA specific)
- HSPA8 (heat shock protein family A (Hsp70) member 8)
- MXD1 (MAX dimerization protein 1)
- MYO1B (myosin IB)
- ARRDC3 (arrestin domain containing 3)
- ARHGAP32 (Rho GTPase activating protein 32)
- TANC1 (tetratricopeptide repeat, ankyrin repeat and coiled-coil containing 1)
- HNRNPH1 (heterogeneous nuclear ribonucleoprotein H1)
- EEF1G (eukaryotic translation elongation factor 1 gamma)
- UBE2E1 (ubiquitin conjugating enzyme E2 E1)
- PDIA6 (protein disulfide isomerase family A member 6)
- TSC22D2 (TSC22 domain family member 2)
- SAMD12 (sterile alpha motif domain containing 12)
- ERO1A (endoplasmic reticulum oxidoreductase 1 alpha)
- YWHAG (tyrosine 3-monooxygenase/tryptophan 5-monooxygenase activation protein gamma)
- FNBP1L (formin binding protein 1 like)
- MACC1 (MET transcriptional regulator MACC1)
- EPCAM (epithelial cell adhesion molecule)
- OPTN (optineurin)
- PDE8A (phosphodiesterase 8A)
- TPM3 (tropomyosin 3)
- YWHAZ (tyrosine 3-monooxygenase/tryptophan 5-monooxygenase activation protein zeta)
- GCLC (glutamate-cysteine ligase catalytic subunit)
- MACF1 (microtubule actin crosslinking factor 1)
- PHC3 (polyhomeotic homolog 3)
- FHIP1A (FHF complex subunit HOOK interacting protein 1A)
- RPS12 (ribosomal protein S12)
- EHF (ETS homologous factor)
- MYO5B (myosin VB)
- STAT1 (signal transducer and activator of transcription 1)
- DSG2 (desmoglein 2)
- SET (SET nuclear proto-oncogene)
- PRPF38B (pre-mRNA processing factor 38B)
- PARP14 (poly(ADP-ribose) polymerase family member 14)
- APP (amyloid beta precursor protein)
- ENO1 (enolase 1)
- DDX3X (DEAD-box helicase 3 X-linked)
- LPP (LIM domain containing preferred translocation partner in lipoma)

Decreased expression (100):
- DCBLD2 (discoidin, CUB and LCCL domain containing 2)
- BCL2L1 (BCL2 like 1)
- NCEH1 (neutral cholesterol ester hydrolase 1)
- EGR1 (early growth response 1)
- SMURF2 (SMAD specific E3 ubiquitin protein ligase 2)
- NFAT5 (nuclear factor of activated T cells 5)
- SDK1 (sidekick cell adhesion molecule 1)
- VCL (vinculin)
- PTPRN2 (protein tyrosine phosphatase receptor type N2)
- SPRED2 (sprouty related EVH1 domain containing 2)
- TOP1 (DNA topoisomerase I)
- CEMIP (cell migration inducing hyaluronidase 1)
- SNX9 (sorting nexin 9)
- TGFA (transforming growth factor alpha)
- STT3B (STT3 oligosaccharyltransferase complex catalytic subunit B)
- RAB7A (RAB7A, member RAS oncogene family)
- TMSB10 (thymosin beta 10)
- NKD1 (NKD inhibitor of Wnt signaling pathway 1)
- MAML2 (mastermind like transcriptional coactivator 2)
- SLC38A1 (solute carrier family 38 member 1)
- PMEPA1 (prostate transmembrane protein, androgen induced 1)
- CCND1 (cyclin D1)
- ADAM19 (ADAM metallopeptidase domain 19)
- RALY (RALY heterogeneous nuclear ribonucleoprotein)
- CD55 (CD55 molecule (Cromer blood group))
- FOSL1 (FOS like 1, AP-1 transcription factor subunit)
- ABTB2 (ankyrin repeat and BTB domain containing 2)
- LOC102724023 (glutamine amidotransferase class 1 domain containing 3B)
- IER3 (immediate early response 3)
- CDC42BPA (CDC42 binding protein kinase alpha)
- FAM3C (FAM3 metabolism regulating signaling molecule C)
- KCNH8 (potassium voltage-gated channel subfamily H member 8)
- HDAC4 (histone deacetylase 4)
- UBAP2 (ubiquitin associated protein 2)
- SLC20A2 (solute carrier family 20 member 2)
- PKP4 (plakophilin 4)
- ZBTB38 (zinc finger and BTB domain containing 38)
- CDK13 (cyclin dependent kinase 13)
- AGO2 (argonaute RISC catalytic component 2)
- MYO1E (myosin IE)
- NEDD4L (NEDD4 like E3 ubiquitin protein ligase)
- RABGEF1 (RAB guanine nucleotide exchange factor 1)
- HIVEP3 (HIVEP zinc finger 3)
- DLC1 (DLC1 Rho GTPase activating protein)
- ROCK2 (Rho associated coiled-coil containing protein kinase 2)
- SLC12A2 (solute carrier family 12 member 2)
- NF1 (neurofibromin 1)
- ITGA6 (integrin subunit alpha 6)
- SPRY4 (sprouty RTK signaling antagonist 4)
- ARIH1 (ariadne RBR E3 ubiquitin protein ligase 1)
- SENP5 (SUMO specific peptidase 5)
- TNS4 (tensin 4)
- SERPINE2 (serpin family E member 2)
- FTL (ferritin light chain)
- ARHGAP26 (Rho GTPase activating protein 26)
- EZR (ezrin)
- TAF1D (TATA-box binding protein associated factor, RNA polymerase I subunit D)
- GNAS (GNAS complex locus)
- ACTN1 (actinin alpha 1)
- MALT1 (MALT1 paracaspase)
- ETV5 (ETS variant transcription factor 5)
- NUP98 (nucleoporin 98 and 96 precursor)
- SHB (SH2 domain containing adaptor protein B)
- STAU1 (staufen double-stranded RNA binding protein 1)
- LRPPRC (leucine rich pentatricopeptide repeat containing)
- ASAP1 (ArfGAP with SH3 domain, ankyrin repeat and PH domain 1)
- TIMP2 (TIMP metallopeptidase inhibitor 2)
- CTNNB1 (catenin beta 1)
- ANKHD1 (ankyrin repeat and KH domain containing 1)
- SNTB1 (syntrophin beta 1)
- TRIB1 (tribbles pseudokinase 1)
- EIF3A (eukaryotic translation initiation factor 3 subunit A)
- DOCK4 (dedicator of cytokinesis 4)
- TNPO3 (transportin 3)
- ZSWIM6 (zinc finger SWIM-type containing 6)
- IMMP2L (inner mitochondrial membrane peptidase subunit 2)
- RPS24 (ribosomal protein S24)
- ZCCHC7 (zinc finger CCHC-type containing 7)
- IARS1 (isoleucyl-tRNA synthetase 1)
- NEBL (nebulette)
- CSNK1A1 (casein kinase 1 alpha 1)
- OXSR1 (oxidative stress responsive kinase 1)
- INTS6 (integrator complex subunit 6)
- TMEM41B (transmembrane protein 41B)
- KDM7A (lysine demethylase 7A)
- ARHGAP5 (Rho GTPase activating protein 5)
- MICAL2 (microtubule associated monooxygenase, calponin and LIM domain containing 2)
- NHSL1 (NHS like 1)
- UBASH3B (ubiquitin associated and SH3 domain containing B)
- DACH1 (dachshund family transcription factor 1)
- CMTM7 (CKLF like MARVEL transmembrane domain containing 7)
- RUNX1 (RUNX family transcription factor 1)
- LAMA4 (laminin subunit alpha 4)
- SETX (senataxin)
- SOX9 (SRY-box transcription factor 9)
- NFIA (nuclear factor I A)
- PITPNC1 (phosphatidylinositol transfer protein cytoplasmic 1)
- NLK (nemo like kinase)
- SYK (spleen associated tyrosine kinase)
- TGFBI (transforming growth factor beta induced)
